Set: BC-88-KT45_10uM
Species: Homo sapiens
Database: Harmonizome dataset NIBR DRUG-seq U2OS MoA Box Gene Expression Profiles
Description: Dose=10uM, Agk-2, SIRT2;SIRT inhibitor NAD dependent targeting SIRT2 (Novartis, 2130404)
Link: https://pubchem.ncbi.nlm.nih.gov/compound/2130404
Set type: drug perturbation
Association: gene-drug perturbation associations by differential expression of gene following drug perturbation
Measurement: gene expression by RNA-seq

Increased expression (50):
- RPLP1 (ribosomal protein lateral stalk subunit P1)
- RPS29 (ribosomal protein S29)
- RPS15 (ribosomal protein S15)
- FAU (FAU ubiquitin like and ribosomal protein S30 fusion)
- RPS3 (ribosomal protein S3)
- RPLP2 (ribosomal protein lateral stalk subunit P2)
- RPL38 (ribosomal protein L38)
- RPS21 (ribosomal protein S21)
- RPS5 (ribosomal protein S5)
- RPS14 (ribosomal protein S14)
- RPL37 (ribosomal protein L37)
- MYL12B (myosin light chain 12B)
- RPL37A (ribosomal protein L37a)
- MT1E (metallothionein 1E)
- RPL8 (ribosomal protein L8)
- RPL18 (ribosomal protein L18)
- TMSB10 (thymosin beta 10)
- RPL28 (ribosomal protein L28)
- SSR4 (signal sequence receptor subunit 4)
- LGALS1 (galectin 1)
- RPL18A (ribosomal protein L18a)
- RPS27 (ribosomal protein S27)
- RPL36 (ribosomal protein L36)
- RPL27 (ribosomal protein L27)
- COX6B1 (cytochrome c oxidase subunit 6B1)
- MZT2B (mitotic spindle organizing protein 2B)
- UBC (ubiquitin C)
- RPL41 (ribosomal protein L41)
- C19orf33 (chromosome 19 open reading frame 33)
- ROMO1 (reactive oxygen species modulator 1)
- PHPT1 (phosphohistidine phosphatase 1)
- RPL13A (ribosomal protein L13a)
- RPS16 (ribosomal protein S16)
- MZT2A (mitotic spindle organizing protein 2A)
- RPS17 (ribosomal protein S17)
- POLR2L (RNA polymerase II, I and III subunit L)
- COX5B (cytochrome c oxidase subunit 5B)
- FTL (ferritin light chain)
- EIF4EBP1 (eukaryotic translation initiation factor 4E binding protein 1)
- S100A6 (S100 calcium binding protein A6)
- GSTP1 (glutathione S-transferase pi 1)
- RPS12 (ribosomal protein S12)
- UQCR10 (ubiquinol-cytochrome c reductase, complex III subunit X)
- RPS19 (ribosomal protein S19)
- VPS28 (VPS28 subunit of ESCRT-I)
- COX8A (cytochrome c oxidase subunit 8A)
- RPS10 (ribosomal protein S10)
- UBA52 (ubiquitin A-52 residue ribosomal protein fusion product 1)
- RPL19 (ribosomal protein L19)
- PSMC3 (proteasome 26S subunit, ATPase 3)
